Organism: Homo sapiens
Source: Enrichr library LINCS L1000 Chem Pert
Set type: genes differentially expressed after treatment with a drug or compound
Resource: https://clue.io/

Up-regulated or higher (139):
- ACKR3 (atypical chemokine receptor 3)
- ADAMTS5 (ADAM metallopeptidase with thrombospondin type 1 motif 5)
- ADCY9 (adenylate cyclase 9)
- ANGPTL2 (angiopoietin like 2)
- AOC1 (amine oxidase copper containing 1)
- APOD (apolipoprotein D)
- ARL6IP5 (ARF like GTPase 6 interacting protein 5)
- ATP9A (ATPase phospholipid transporting 9A)
- ATRX (ATRX chromatin remodeler)
- BASP1 (brain abundant membrane attached signal protein 1)
- BNIP3L (BCL2 interacting protein 3 like)
- BSG (basigin (Ok blood group))
- C1QB (complement C1q B chain)
- CA12 (carbonic anhydrase 12)
- CALCOCO1 (calcium binding and coiled-coil domain 1)
- CARMIL1 (capping protein regulator and myosin 1 linker 1)
- CBLB (Cbl proto-oncogene B)
- CCN3 (cellular communication network factor 3)
- CCNG2 (cyclin G2)
- CD14 (CD14 molecule)
- CFB (complement factor B)
- CFD (complement factor D)
- CLEC3B (C-type lectin domain family 3 member B)
- CLU (clusterin)
- COL4A5 (collagen type IV alpha 5 chain)
- COLEC12 (collectin subfamily member 12)
- CRYAB (crystallin alpha B)
- DAB2 (DAB adaptor protein 2)
- DCN (decorin)
- DEFB1 (defensin beta 1)
- DLG5 (discs large MAGUK scaffold protein 5)
- DLK1 (delta like non-canonical Notch ligand 1)
- DNAJB2 (DnaJ heat shock protein family (Hsp40) member B2)
- DSP (desmoplakin)
- EPHX1 (epoxide hydrolase 1)
- ERBB4 (erb-b2 receptor tyrosine kinase 4)
- F13A1 (coagulation factor XIII A chain)
- FABP4 (fatty acid binding protein 4)
- FAXDC2 (fatty acid hydroxylase domain containing 2)
- FBLN1 (fibulin 1)
- FBLN2 (fibulin 2)
- FBXO2 (F-box protein 2)
- FOXO4 (forkhead box O4)
- FTH1 (ferritin heavy chain 1)
- GABARAPL1 (GABA type A receptor associated protein like 1)
- GABRP (gamma-aminobutyric acid type A receptor subunit pi)
- GATA3 (GATA binding protein 3)
- GHR (growth hormone receptor)
- GLUL (glutamate-ammonia ligase)
- GOLGB1 (golgin B1)
- GPER1 (G protein-coupled estrogen receptor 1)
- GPNMB (glycoprotein nmb)
- GPRC5B (G protein-coupled receptor class C group 5 member B)
- GPX3 (glutathione peroxidase 3)
- GSN (gelsolin)
- GSTM3 (glutathione S-transferase mu 3)
- H2AC6 (H2A clustered histone 6)
- H2BC12 (H2B clustered histone 12)
- HLA-E (major histocompatibility complex, class I, E)
- HMOX1 (heme oxygenase 1)
- HOXA5 (homeobox A5)
- HSPA1A (heat shock protein family A (Hsp70) member 1A)
- HSPA2 (heat shock protein family A (Hsp70) member 2)
- IFITM1 (interferon induced transmembrane protein 1)
- IGFBP3 (insulin like growth factor binding protein 3)
- ISYNA1 (inositol-3-phosphate synthase 1)
- JUP (junction plakoglobin)
- KCNJ2 (potassium inwardly rectifying channel subfamily J member 2)
- KIF2C (kinesin family member 2C)
- KLHL24 (kelch like family member 24)
- KRT19 (keratin 19)
- LAMP2 (lysosome associated membrane protein 2)
- LGALS3 (galectin 3)
- LGALS3BP (galectin 3 binding protein)
- LXN (latexin)
- MAGED2 (MAGE family member D2)
- MATN2 (matrilin 2)
- MME (membrane metalloendopeptidase)
- NR3C1 (nuclear receptor subfamily 3 group C member 1)
- NUPR1 (nuclear protein 1, transcriptional regulator)
- OPTN (optineurin)
- ORAI3 (ORAI calcium release-activated calcium modulator 3)
- OSR2 (odd-skipped related transciption factor 2)
- OXTR (oxytocin receptor)
- P4HTM (prolyl 4-hydroxylase, transmembrane)
- PAMR1 (peptidase domain containing associated with muscle regeneration 1)
- PBXIP1 (PBX homeobox interacting protein 1)
- PDGFD (platelet derived growth factor D)
- PEG10 (paternally expressed 10)
- PERP (p53 apoptosis effector related to PMP22)
- PIK3C2B (phosphatidylinositol-4-phosphate 3-kinase catalytic subunit type 2 beta)
- PIK3R3 (phosphoinositide-3-kinase regulatory subunit 3)
- PINK1 (PTEN induced kinase 1)
- PLCB1 (phospholipase C beta 1)
- PLD3 (phospholipase D family member 3)
- PLPP3 (phospholipid phosphatase 3)
- PNRC1 (proline rich nuclear receptor coactivator 1)
- PROM1 (prominin 1)
- PRSS23 (serine protease 23)
- PSAP (prosaposin)
- PTGS1 (prostaglandin-endoperoxide synthase 1)
- PTN (pleiotrophin)
- QPRT (quinolinate phosphoribosyltransferase)
- RAB5B (RAB5B, member RAS oncogene family)
- RARRES1 (retinoic acid receptor responder 1)
- RASGRP1 (RAS guanyl releasing protein 1)
- RCN1 (reticulocalbin 1)
- RNASE1 (ribonuclease A family member 1, pancreatic)
- RNASET2 (ribonuclease T2)
- S100A4 (S100 calcium binding protein A4)
- SCUBE2 (signal peptide, CUB domain and EGF like domain containing 2)
- SELENOP (selenoprotein P)
- SEMA3C (semaphorin 3C)
- SERPINF1 (serpin family F member 1)
- SLC2A1 (solute carrier family 2 member 1)
- SPINT1 (serine peptidase inhibitor, Kunitz type 1)
- ST6GALNAC2 (ST6 N-acetylgalactosaminide alpha-2,6-sialyltransferase 2)
- STC1 (stanniocalcin 1)
- SULT1A1 (sulfotransferase family 1A member 1)
- SYNE2 (spectrin repeat containing nuclear envelope protein 2)
- TENT5A (terminal nucleotidyltransferase 5A)
- TFAP2A (transcription factor AP-2 alpha)
- TFPI (tissue factor pathway inhibitor)
- TGFBR3 (transforming growth factor beta receptor 3)
- TMEM45A (transmembrane protein 45A)
- TNS1 (tensin 1)
- TRIM29 (tripartite motif containing 29)
- TRPS1 (transcriptional repressor GATA binding 1)
- TSC22D3 (TSC22 domain family member 3)
- TXNIP (thioredoxin interacting protein)
- UCP2 (uncoupling protein 2)
- VAV3 (vav guanine nucleotide exchange factor 3)
- VTCN1 (V-set domain containing T cell activation inhibitor 1)
- WDTC1 (WD and tetratricopeptide repeats 1)
- WIPI1 (WD repeat domain, phosphoinositide interacting 1)
- XIST (X inactive specific transcript)
- YPEL5 (yippee like 5)
- ZNF292 (zinc finger protein 292)
- ZNF91 (zinc finger protein 91)

Down-regulated or lower (102):
- DBF4 (DBF4-CDC7 kinase regulatory subunit)
- CDC6 (cell division cycle 6)
- MCM10 (minichromosome maintenance 10 replication initiation factor)
- NET1 (neuroepithelial cell transforming 1)
- MYBL2 (MYB proto-oncogene like 2)
- CYCS (cytochrome c, somatic)
- MYO1B (myosin IB)
- CCN1 (cellular communication network factor 1)
- ADRB2 (adrenoceptor beta 2)
- NOLC1 (nucleolar and coiled-body phosphoprotein 1)
- RRS1 (regulator of ribosome synthesis 1)
- GAL (galanin and GMAP prepropeptide)
- MCM4 (minichromosome maintenance complex component 4)
- EXOSC2 (exosome component 2)
- ETV1 (ETS variant transcription factor 1)
- ITGA6 (integrin subunit alpha 6)
- ABCE1 (ATP binding cassette subfamily E member 1)
- POP5 (POP5 ribonuclease P/MRP subunit)
- AMD1 (adenosylmethionine decarboxylase 1)
- CENPU (centromere protein U)
- SRM (spermidine synthase)
- EMP1 (epithelial membrane protein 1)
- PDLIM5 (PDZ and LIM domain 5)
- F3 (coagulation factor III, tissue factor)
- GINS1 (GINS complex subunit 1)
- EREG (epiregulin)
- FABP5 (fatty acid binding protein 5)
- DUSP5 (dual specificity phosphatase 5)
- SUV39H1 (SUV39H1 histone lysine methyltransferase)
- AREG (amphiregulin)
- SERPINE1 (serpin family E member 1)
- CBFB (core-binding factor subunit beta)
- THBS1 (thrombospondin 1)
- NUP98 (nucleoporin 98 and 96 precursor)
- CALD1 (caldesmon 1)
- ELK3 (ETS transcription factor ELK3)
- PHLDA1 (pleckstrin homology like domain family A member 1)
- GLIPR1 (GLI pathogenesis related 1)
- PHLDA2 (pleckstrin homology like domain family A member 2)
- SRSF6 (serine and arginine rich splicing factor 6)
- FOSL1 (FOS like 1, AP-1 transcription factor subunit)
- KIF14 (kinesin family member 14)
- QDPR (quinoid dihydropteridine reductase)
- UCHL5 (ubiquitin C-terminal hydrolase L5)
- FEN1 (flap structure-specific endonuclease 1)
- S100A2 (S100 calcium binding protein A2)
- PNP (purine nucleoside phosphorylase)
- NXT1 (nuclear transport factor 2 like export factor 1)
- INHBA (inhibin subunit beta A)
- SFTPB (surfactant protein B)
- ANXA3 (annexin A3)
- GINS2 (GINS complex subunit 2)
- PUS7 (pseudouridine synthase 7)
- POLR1G (RNA polymerase I subunit G)
- SLC20A1 (solute carrier family 20 member 1)
- PDSS1 (decaprenyl diphosphate synthase subunit 1)
- ALDH1A3 (aldehyde dehydrogenase 1 family member A3)
- DTL (denticleless E3 ubiquitin protein ligase adapter)
- DUSP6 (dual specificity phosphatase 6)
- TIMM13 (translocase of inner mitochondrial membrane 13)
- MALL (mal, T cell differentiation protein like)
- BOP1 (BOP1 ribosomal biogenesis factor)
- MCL1 (MCL1 apoptosis regulator, BCL2 family member)
- CDC25A (cell division cycle 25A)
- COTL1 (coactosin like F-actin binding protein 1)
- CDC25B (cell division cycle 25B)
- PFKP (phosphofructokinase, platelet)
- CCNA2 (cyclin A2)
- PAICS (phosphoribosylaminoimidazole carboxylase and phosphoribosylaminoimidazolesuccinocarboxamide synthase)
- PPAT (phosphoribosyl pyrophosphate amidotransferase)
- UPP1 (uridine phosphorylase 1)
- LEF1 (lymphoid enhancer binding factor 1)
- RRM2 (ribonucleotide reductase regulatory subunit M2)
- POLR3G (RNA polymerase III subunit G)
- NOP56 (NOP56 ribonucleoprotein)
- CEP15 (centrosomal protein 15)
- ODC1 (ornithine decarboxylase 1)
- TNC (tenascin C)
- EZH2 (enhancer of zeste 2 polycomb repressive complex 2 subunit)
- UAP1 (UDP-N-acetylglucosamine pyrophosphorylase 1)
- HNRNPAB (heterogeneous nuclear ribonucleoprotein A/B)
- EIF4EBP1 (eukaryotic translation initiation factor 4E binding protein 1)
- FAM216A (family with sequence similarity 216 member A)
- HMGA2 (high mobility group AT-hook 2)
- TXN (thioredoxin)
- SERPINE2 (serpin family E member 2)
- TPRKB (TP53RK binding protein)
- SLIRP (SRA stem-loop interacting RNA binding protein)
- SRSF7 (serine and arginine rich splicing factor 7)
- MAK16 (MAK16 homolog)
- POSTN (periostin)
- EIF2S1 (eukaryotic translation initiation factor 2 subunit alpha)
- CSE1L (chromosome segregation 1 like)
- RXYLT1 (ribitol xylosyltransferase 1)
- SPATS2L (spermatogenesis associated serine rich 2 like)
- CD24 (CD24 molecule)
- SNRPG (small nuclear ribonucleoprotein polypeptide G)
- SPRY2 (sprouty RTK signaling antagonist 2)
- NOP16 (NOP16 nucleolar protein)
- SLC25A15 (solute carrier family 25 member 15)
- TFAM (transcription factor A, mitochondrial)
- IER3 (immediate early response 3)

Gene list: LJP006 MCF10A 24H-geldanamycin-0.04
